# CPC016 NPC 24H-zardaverine-10.0

Organism: Homo sapiens
Source: Enrichr library LINCS L1000 Chem Pert
Set type: genes differentially expressed after treatment with a drug or compound
Resource: https://clue.io/

Up-regulated or higher (127):
- ABCA5 (ATP binding cassette subfamily A member 5)
- ABCC5 (ATP binding cassette subfamily C member 5)
- ADAMTS8 (ADAM metallopeptidase with thrombospondin type 1 motif 8)
- ADH5 (alcohol dehydrogenase 5 (class III), chi polypeptide)
- AGK (acylglycerol kinase)
- AKTIP (AKT interacting protein)
- ANP32A (acidic nuclear phosphoprotein 32 family member A)
- ANP32E (acidic nuclear phosphoprotein 32 family member E)
- AOX1 (aldehyde oxidase 1)
- APMAP (adipocyte plasma membrane associated protein)
- APOE (apolipoprotein E)
- APOOL (apolipoprotein O like)
- ASB4 (ankyrin repeat and SOCS box containing 4)
- ASCL2 (achaete-scute family bHLH transcription factor 2)
- ASRGL1 (asparaginase and isoaspartyl peptidase 1)
- BLTP1 (bridge-like lipid transfer protein family member 1)
- BRD3OS (BRD3 opposite strand)
- C5 (complement C5)
- CAPG (capping actin protein, gelsolin like)
- CCL25 (C-C motif chemokine ligand 25)
- CCNC (cyclin C)
- CD40 (CD40 molecule)
- CDC42EP1 (CDC42 effector protein 1)
- CDC42EP4 (CDC42 effector protein 4)
- CDH3 (cadherin 3)
- CDHR1 (cadherin related family member 1)
- CEP104 (centrosomal protein 104)
- CHRNA5 (cholinergic receptor nicotinic alpha 5 subunit)
- CLCNKB (chloride voltage-gated channel Kb)
- COL1A2 (collagen type I alpha 2 chain)
- COL4A3 (collagen type IV alpha 3 chain)
- COL8A2 (collagen type VIII alpha 2 chain)
- COPZ1 (coat protein complex I subunit zeta 1)
- CPED1 (cadherin like and PC-esterase domain containing 1)
- CTBP2 (C-terminal binding protein 2)
- CTF1 (cardiotrophin 1)
- CTNNAL1 (catenin alpha like 1)
- CTSE (cathepsin E)
- CYP2J2 (cytochrome P450 family 2 subfamily J member 2)
- CYP2R1 (cytochrome P450 family 2 subfamily R member 1)
- DNAH9 (dynein axonemal heavy chain 9)
- DTNA (dystrobrevin alpha)
- DUSP3 (dual specificity phosphatase 3)
- ECD (ecdysoneless cell cycle regulator)
- ELF5 (E74 like ETS transcription factor 5)
- ENDOU (endonuclease, poly(U) specific)
- ENTREP3 (endosomal transmembrane epsin interactor 3)
- ERAP1 (endoplasmic reticulum aminopeptidase 1)
- ERLIN1 (ER lipid raft associated 1)
- ETF1 (eukaryotic translation termination factor 1)
- EVL (Enah/Vasp-like)
- FERMT2 (FERM domain containing kindlin 2)
- FOXRED2 (FAD dependent oxidoreductase domain containing 2)
- GABBR2 (gamma-aminobutyric acid type B receptor subunit 2)
- GNAT1 (G protein subunit alpha transducin 1)
- GRID2 (glutamate ionotropic receptor delta type subunit 2)
- GYS1 (glycogen synthase 1)
- H2BC8 (H2B clustered histone 8)
- HAVCR1 (hepatitis A virus cellular receptor 1)
- HDGFL3 (HDGF like 3)
- HOMER2 (homer scaffold protein 2)
- HUNK (hormonally up-regulated Neu-associated kinase)
- HUS1 (HUS1 checkpoint clamp component)
- IGLL1 (immunoglobulin lambda like polypeptide 1)
- IL17RC (interleukin 17 receptor C)
- INF2 (inverted formin 2)
- ITPKA (inositol-trisphosphate 3-kinase A)
- ITPR1 (inositol 1,4,5-trisphosphate receptor type 1)
- JAG2 (jagged canonical Notch ligand 2)
- JMJD7 (jumonji domain containing 7)
- JUN (Jun proto-oncogene, AP-1 transcription factor subunit)
- KCNS1 (potassium voltage-gated channel modifier subfamily S member 1)
- KDM4B (lysine demethylase 4B)
- KLF3-AS1 (KLF3 antisense RNA 1)
- KLHL9 (kelch like family member 9)
- KLRK1 (killer cell lectin like receptor K1)
- KRT5 (keratin 5)
- LOC145678
- LOXL2 (lysyl oxidase like 2)
- MAGOHB (mago homolog B, exon junction complex subunit)
- MAIP1 (matrix AAA peptidase interacting protein 1)
- MAP2K2 (mitogen-activated protein kinase kinase 2)
- MDN1 (midasin AAA ATPase 1)
- MEIS3P1 (Meis homeobox 3 pseudogene 1)
- MT1G (metallothionein 1G)
- MTCL1 (microtubule crosslinking factor 1)
- MTMR7 (myotubularin related protein 7)
- MVB12B (multivesicular body subunit 12B)
- NASP (nuclear autoantigenic sperm protein)
- NBR1 (NBR1 autophagy cargo receptor)
- NCR3 (natural cytotoxicity triggering receptor 3)
- NFIB (nuclear factor I B)
- NPHP4 (nephrocystin 4)
- NPHS1 (NPHS1 adhesion molecule, nephrin)
- NR0B2 (nuclear receptor subfamily 0 group B member 2)
- NRTN (neurturin)
- NRXN2 (neurexin 2)
- NUDT21 (nudix hydrolase 21)
- NUDT9 (nudix hydrolase 9)
- PARD3 (par-3 family cell polarity regulator)
- PPARG (peroxisome proliferator activated receptor gamma)
- PPP1R14B (protein phosphatase 1 regulatory inhibitor subunit 14B)
- PPP1R7 (protein phosphatase 1 regulatory subunit 7)
- PPP2R5D (protein phosphatase 2 regulatory subunit B'delta)
- PSG1 (pregnancy specific beta-1-glycoprotein 1)
- PSORS1C2 (psoriasis susceptibility 1 candidate 2)
- PSTPIP2 (proline-serine-threonine phosphatase interacting protein 2)
- PTCD1 (pentatricopeptide repeat domain 1)
- PTMA (prothymosin alpha)
- RBM15B (RNA binding motif protein 15B)
- RETSAT (retinol saturase)
- RPA1 (replication protein A1)
- RRP8 (ribosomal RNA processing 8)
- SGF29 (SAGA complex associated factor 29)
- SLC27A3 (solute carrier family 27 member 3)
- SNCA (synuclein alpha)
- SNHG20 (small nucleolar RNA host gene 20)
- SYNRG (synergin gamma)
- TAF4 (TATA-box binding protein associated factor 4)
- TNFRSF11B (TNF receptor superfamily member 11b)
- TRPM3 (transient receptor potential cation channel subfamily M member 3)
- UBAP2L (ubiquitin associated protein 2 like)
- UBE2C (ubiquitin conjugating enzyme E2 C)
- UBQLN2 (ubiquilin 2)
- WSB1 (WD repeat and SOCS box containing 1)
- XK (X-linked Kx blood group antigen, Kell and VPS13A binding protein)
- ZNF768 (zinc finger protein 768)

Down-regulated or lower (88):
- PPP1R13B (protein phosphatase 1 regulatory subunit 13B)
- PAFAH1B3 (platelet activating factor acetylhydrolase 1b catalytic subunit 3)
- FH (fumarate hydratase)
- CHMP6 (charged multivesicular body protein 6)
- CCN2 (cellular communication network factor 2)
- GNB5 (G protein subunit beta 5)
- ASGR2 (asialoglycoprotein receptor 2)
- GINS1 (GINS complex subunit 1)
- GUCY1A2 (guanylate cyclase 1 soluble subunit alpha 2)
- CIB2 (calcium and integrin binding family member 2)
- CHKA (choline kinase alpha)
- NAXD (NAD(P)HX dehydratase)
- PNLIPRP2 (pancreatic lipase related protein 2 (gene/pseudogene))
- TEDC2 (tubulin epsilon and delta complex 2)
- EPN2 (epsin 2)
- SLC2A6 (solute carrier family 2 member 6)
- RPL39L (ribosomal protein L39 like)
- SCAND1 (SCAN domain containing 1)
- ARL1 (ARF like GTPase 1)
- AQP1 (aquaporin 1 (Colton blood group))
- PTK2 (protein tyrosine kinase 2)
- ADARB1 (adenosine deaminase RNA specific B1)
- CALM1 (calmodulin 1)
- CACYBP (calcyclin binding protein)
- ADGRB3 (adhesion G protein-coupled receptor B3)
- HNF4A (hepatocyte nuclear factor 4 alpha)
- HFE (homeostatic iron regulator)
- ADGRE3 (adhesion G protein-coupled receptor E3)
- CRISP3 (cysteine rich secretory protein 3)
- STAT5B (signal transducer and activator of transcription 5B)
- ERBB2 (erb-b2 receptor tyrosine kinase 2)
- CTNNA1 (catenin alpha 1)
- SBSPON (somatomedin B and thrombospondin type 1 domain containing)
- COL8A1 (collagen type VIII alpha 1 chain)
- ATP6V0A2 (ATPase H+ transporting V0 subunit a2)
- ATP6V1D (ATPase H+ transporting V1 subunit D)
- TGFBR2 (transforming growth factor beta receptor 2)
- FLAD1 (flavin adenine dinucleotide synthetase 1)
- C1orf56 (chromosome 1 open reading frame 56)
- APOE (apolipoprotein E)
- MYO1F (myosin IF)
- DHRS9 (dehydrogenase/reductase 9)
- BAHD1 (bromo adjacent homology domain containing 1)
- FASN (fatty acid synthase)
- ERG (ETS transcription factor ERG)
- DCAF11 (DDB1 and CUL4 associated factor 11)
- ZNF91 (zinc finger protein 91)
- PIP4K2B (phosphatidylinositol-5-phosphate 4-kinase type 2 beta)
- CALR (calreticulin)
- LINC00574 (long independently transcribed non-coding RNA 574)
- UBE3B (ubiquitin protein ligase E3B)
- AKT1 (AKT serine/threonine kinase 1)
- TJP1 (tight junction protein 1)
- SLC25A16 (solute carrier family 25 member 16)
- CYP1A1 (cytochrome P450 family 1 subfamily A member 1)
- BTNL2 (butyrophilin like 2)
- CA12 (carbonic anhydrase 12)
- CCNA1 (cyclin A1)
- APOC4 (apolipoprotein C4)
- IKBKE (inhibitor of nuclear factor kappa B kinase subunit epsilon)
- EPAS1 (endothelial PAS domain protein 1)
- CBFA2T2 (CBFA2/RUNX1 partner transcriptional co-repressor 2)
- CASP7 (caspase 7)
- KIF18B (kinesin family member 18B)
- COPB2 (coat protein complex I subunit beta 2)
- BNIP3L (BCL2 interacting protein 3 like)
- APPBP2 (amyloid beta precursor protein binding protein 2)
- ARTN (artemin)
- CDK2 (cyclin dependent kinase 2)
- ACSBG1 (acyl-CoA synthetase bubblegum family member 1)
- ARHGAP28 (Rho GTPase activating protein 28)
- CRYBB1 (crystallin beta B1)
- MSH6 (mutS homolog 6)
- SMYD3 (SET and MYND domain containing 3)
- GPATCH8 (G-patch domain containing 8)
- CRK (CRK proto-oncogene, adaptor protein)
- EML3 (EMAP like 3)
- ADAMTS7 (ADAM metallopeptidase with thrombospondin type 1 motif 7)
- PIK3R4 (phosphoinositide-3-kinase regulatory subunit 4)
- BCL7A (BAF chromatin remodeling complex subunit BCL7A)
- CDKN2D (cyclin dependent kinase inhibitor 2D)
- ITM2B (integral membrane protein 2B)
- DHRS2 (dehydrogenase/reductase 2)
- CACFD1 (calcium channel flower domain containing 1)
- BLCAP (BLCAP apoptosis inducing factor)
- NRIP1 (nuclear receptor interacting protein 1)
- DNAJC9 (DnaJ heat shock protein family (Hsp40) member C9)
- BATF (basic leucine zipper ATF-like transcription factor)
